Organism: Homo sapiens
Source: Enrichr library RummaGEO DrugPerturbations 2025
Set type: genes differentially expressed after treatment with a drug or compound
Resource: https://rummageo.com/

Up-regulated or higher (1651):
BRDT, CYB5A, SLC71A2, RFX1, NAPRT, CAMSAP2, SLC44A3, NEK4, TRIP6, COMMD5, SPTLC1, RLIG1, ABITRAM, ZDBF2, PSMD10, CCDC50, SCARB2, HOMER2, DYNLL2, STIM1, RNF11, CYB5B, GNAI2, PTPN4, C11orf24,
PTK2, SLC35E1, ENO3, ST13, ATG4A, TMEM109, KIAA0513, TMBIM6, GSKIP, ZNF652, RNF185, CASD1, CYP3A7-CYP3A51P, JUND, CRLS1, FGF12, DNAL1, C2CD3, CFAP126, DERL1, DCTN5, SLC1A4, MAGED1, KDELR3, NUDT4,
ARL17B, PRKAR1A, RETSAT, NFATC3, SULT1A1, AGPAT4, TLE4, PCDHGB2, STK32C, RIMS3, SERPINH1, LRP8, MLLT11, NPL, CCDC34, KANSL1L, HECW2, EME1, USP35, FAM114A1, PIEZO1, DRAM2, DNHD1, RAB3GAP1, ADAM15,
GORASP2, KIFC2, HAX1, MOGAT2, XPNPEP3, MKNK2, TRRAP, EXTL2, GALNT18, TBC1D13, UBE2Q1, ZNF623, REEP3, MAPT, IL27RA, ARAP2, NADK2, RNF139, SLC35F5, HNRNPA3, ARHGEF9, PHGDH, RETREG2, EPHX4, EVI5L,
LTBP3, PRKCA, PPIB, LMBRD1, PYCR1, CLTCL1, MBTPS1, ARHGAP17, SLC33A1, TFDP2, IGDCC4, PICK1, AHCYL1, RTN3, EPS15, ZHX1, ASB14, LY6K, CRTAP, RRAS, ZER1, ST7L, SRGAP2B, CDKN1B, NKX2-1,
PLEC, AKR1E2, PTDSS1, RECK, TRIM29, P3H1, CLN3, ZFC3H1, STAT1, GOLPH3, AHI1, SIGMAR1, ALPK1, FYTTD1, TAF13, STK17B, MANBA, BSDC1, KANK1, SERPINB7, BARD1, CAPN7, GPT2, AP3B1, PCDHGA4,
SAPCD2, DERL2, LENG8, PDPR, CLU, ZYG11B, TM7SF3, NABP2, NUDT16, ARL6IP5, SLC16A7, RHOA, SERP1, SLC41A2, GOLGA4, SERINC1, WDR70, RECQL4, TRIM24, ST3GAL5, HKDC1, KRCC1, IFI6, BORA, TNRC6C,
ROBO1, HES7, MRPS25, MECP2, WARS1, AASS, PACS1, LGR4, ZNF664, GNB1, MPC2, SPACA6, USP38, NUCB1, SH3GLB1, GOLGB1, RIMOC1, CDKL1, FOXRED2, TES, GPC1, TMEM117, TMT1B, MMACHC, CCDC107,
LRRC51, TRAF5, PLA2G4A, C12orf75, PTOV1, FBXW10B, CLSTN1, CCDC127, PRPSAP2, G3BP2, ERP29, GKN1, TMEM39A, PAPSS1, PCDHB8, CYB561, NUMA1, CUX1, SPI1, SPMIP6, CD164, UBE2V2, CEBPG, LFNG, DOP1A,
SSR3, ATP11C, RIPOR1, PNPLA6, PIBF1, CYP46A1, CSRNP3, RBSN, CAMK4, GPX8, SIAH2, SLC12A8, VPS36, GLG1, PMM1, OSBP, HMGN2, SLC39A11, PAX9, SAMTOR, SSR2, ZDHHC18, AGAP2, NAV2, NUCB2,
LYN, PEG10, NGLY1, USP18, ARHGAP12, SORT1, CDKN2B, COPB2, FYCO1, CYB5R1, ZC3HAV1, CPEB2, UBR5, RIGI, TMEM123, DMBT1, SRGAP2C, TKT, VAMP1, NIPAL3, LMO3, MLLT3, ATF7, ARCN1, SURF4,
MAP4K2, C3orf18, CAMK2D, NAPEPLD, ZNF300, STAT4, CSTB, PPP1R9A, NUP210, PLA2R1, ENAH, NDRG1, RTL8C, PPP1R12B, SYBU, ICMT, SARS1, AQP2, RAB1B, TCEA3, UBE2E3, GLB1, PLOD3, CERT1, HACE1,
PRKDC, MNT, PNPLA2, GLTP, PIP4K2A, CDK19, SPCS3, SLC7A11, LXN, CIRBP, PLXNB3, DENND3, NCAPG, SLC4A2, CREB3L4, DCTN3, TASP1, CRELD2, SLC16A1, UBFD1, EEF1D, RABL2A, SEC24C, FBXW2, SELENOM,
ZNF114, CCDC163, TOX, NKTR, PMAIP1, CSRP1, VMP1, DOK7, ATP2B4, COL12A1, CD160, FANCG, DIXDC1, CALD1, TEX9, SNX3, ANKRD13B, MZF1, SARAF, MTHFR, EAF1, HERPUD1, FAM89B, ABLIM3, NAPG,
RASSF3, SLC25A20, CCDC80, HEMK1, SLC22A31, ATP6V1C1, PLEKHF2, ZNF546, CCDC191, CAVIN2, PHF21A, RFX7, MCCC1, SLC33A2, AZIN2, EMP3, HSPA5, IGF2R, DPH3, NAV1, CLCC1, ZDHHC11B, EYA3, RLN3, TBC1D4,
RTN4, PATJ, DSTN, TIFA, SP8, DCAF10, ADIPOR1, IPO8, SAMD12, ABR, AHCYL2, TAF9B, NPDC1, PTPN13, PIK3R3, NCOR1, ANAPC5, SKA2, CKB, TRIM36, CMTM6, EIF4G3, BCAT1, CMBL, SGTB,
RFX5, SLC5A3, EXT1, TBCE, MAP3K3, STK31, GOLGA2, SLC17A5, LRRC14, DNAJC16, CLIC3, GSTM2, SYCP2, FN1, CPOX, SMG5, SKOR2, TM4SF1, AXL, WNT9A, LLGL2, BRD3OS, TSPAN7, ARHGEF17, ALDH3B1,
CXCL10, UAP1L1, ZNF367, ATN1, GORASP1, SV2A, VPS35, YAP1, NRG1, FXR1, CREB3L3, TXNL1, GRN, SLC25A22, TSPAN31, EHBP1L1, PCDHB16, FBXL3, ISG15, CALCOCO1, YES1, C1QTNF3, WSB1, HTRA1, SLCO1B3,
LRRK2, IRAK1BP1, B3GNT9, SCAF8, ASNS, ALG11, NFASC, AARS1, DOLPP1, DNAJB9, WDR6, PLAGL1, RNF19A, DPY19L4, KCNQ5, DNAH7, RBL2, APOL2, WWP1, SLC35B1, MAPRE3, SKAP1, MED24, PDE3B, P4HA1,
MELK, AKTIP, SRFBP1, TTLL7, SPOP, IFITM10, PARM1, MAPK1, TMCO1, TMED2, PLEKHH3, UGT8, BNIP3, AKAP9, NTN5, CC2D1A, CASK, CFLAR, EDEM1, XRRA1, PIGK, ALCAM, PDK2, QPRT, SLC35A3,
POLD3, MAP4, VTI1B, PFKFB4, SEPTIN9, AK4, CTTNBP2NL, ANKRD18A, SYDE1, PLAG1, ZC3HAV1L, CD109, PTEN, ATP6V1A, SMARCA2, TRPT1, ACBD3, NPRL3, HCN3, GAB2, SIDT2, TBC1D5, LRP12, INPP4A, CAPRIN2,
ZC4H2, PDXK, TM9SF2, SEC23B, DCLK2, SPTAN1, IGF2BP3, FAM227A, MCMDC2, FTL, AKR1C3, KLHL2, MCAM, LIN54, SLC6A9, TULP3, MGAT5, C1orf53, TENT4A, ARHGAP23, ZNF227, TXLNA, MCM7, CSF1, EGF,
BAIAP2L2, ZBTB4, TMEM64, GLB1L2, STXBP4, RHEB, FOLR2, IL18, TRIM16, CNOT4, ARHGAP10, CNTN5, TTLL3, SETD5, TSC22D3, CDK2AP2, C2orf15, DGCR2, CNTNAP1, INTS7, LMLN, TCAF1, COL7A1, TPD52, WDR13,
PCMTD1, DYNC2I1, PDIA4, ESYT3, DTX3, CTNNA1, CFAP263, SCN9A, XKR8, MBOAT7, STING1, HDAC5, FAM234A, CNOT12, IFT122, IFIT3, EPB41L2, NEK10, SGK3, ZBED3, RNF103-CHMP3, ACBD5, RMDN1, SACM1L, TENT5A,
ITFG1, KIAA0319, STX2, OR4K2, MED13L, SYVN1, MDFIC, SH3BGRL, PRCP, FZR1, BDH1, SLC30A9, MLEC, UNC13B, DUSP16, RMND5B, RNMT, EFR3A, MLLT10, STARD4, GARNL3, KCNMB4, CNTN3, GGH, PRDX1,
DDX60, PARD3, COL4A5, IFT140, TUBB6, MTFR1, OSGIN2, METAP1, BBS1, TRAK1, PPIP5K2, ATF7IP, WDR26, S100A4, KCNAB2, CHPF2, CCNA1, CDKN2C, CPSF1, ALDH7A1, TMEM140, PTPRM, CBFB, WDR45, CEP164,
TRANK1, CDR2L, CNDP2, SIK2, ATXN7, FGA, BCKDHB, PNKD, CERCAM, SDC3, ADM, DNAJA4, UBA5, PROSER3, LRRFIP2, LRRC23, VLDLR, PPP1R3C, ABI2, DCAF7, DAZAP2, VGLL4, DNPEP, TSEN15, CNNM1,
STXBP3, UBC, MAF1, ARL2BP, MAVS, ALAD, COPA, FLNC, MUC1, MTCH2, YIPF5, NME6, TCTN3, GAB3, PPP1R1C, CCNY, SYT1, TRNP1, OSTC, TTC19, SEC62, CRELD1, IGFBP6, LNPK, TRAM1,
NADK, RABL2B, MXRA7, PEX26, ADAMTS12, EPS8, ASPH, PCDHB13, HECA, NECTIN3, CUBN, AP1S1, TCEA1, FKBP10, PPFIA4, SASH3, WASF1, OSBPL1A, DNAJB4, PPP3CA, AKR1B1, STK24, SLC9B2, TSPYL2, TMEM45A,
SHISAL1, SEL1L3, DNAJC22, SLC16A5, PLCD1, VPS39, KIF1C, SLC25A36, SCRN3, KCNH3, NDFIP2, VPS28, TNS2, SLC35A2, RNF149, ALDH2, ENKD1, PPP1R16A, CYP4F3, STIM2, RBFOX2, UBN2, AQP5, TMEM67, ASIC3,
HID1, ALS2, TCAIM, UBL4A, PAK4, GIT2, SGCE, ALS2CL, ZNF584, MAN1A2, FICD, CD151, SLC11A2, KLHDC10, DNAJC10, SERPINI1, RALGDS, DPCD, SCOC, LHFPL3, PHF20L1, DAG1, INSIG2, ZNF358, ERP44,
STT3B, CLCN3, BCL2L11, FBN1, ACSL3, HOOK2, IGF2BP2, STAU2, PIK3CA, TCF7L1, ZSCAN18, C1D, CKAP2, SEC24D, OSBPL8, SIRT7, BPNT2, ZC3H10, MAP1B, TOP2B, STN1, ATP1B1, ANKRD52, MAGT1, TP53I13,
ASAP1, MFSD8, SH3BP5, EPOR, EPHX1, TRIM4, CYTH2, THEM4, GPD2, NEK7, NPRL2, SRGAP2, RNASE3, SENP2, TNK2, TTC14, SLC52A2, ALDH1L2, CROT, WDR44, MST1R, VPS11, ATOSB, TGFBR3, RNF13,
DTX4, OVGP1, SMARCD3, CDS2, CYP39A1, SCAP, ANKRD33B, FAT4, SEPTIN2, USP47, SRP9, ADM2, RGPD1, PIP4K2C, FBXO7, WASL, EML1, WDR45B, MAST2, CLIC2, DDX17, ATP1B3, CATSPERT, DDN, ZNF250,
NXPE3, LMOD1, KDM4C, CNRIP1, FAF1, MKRN1, RHOBTB3, OXR1, FZD6, HSPA13, EIF3H, IQANK1, APPBP2, ARHGAP45, ZNF425, AOX1, SDF2L1, ADIRF, CASTOR2, DDIT3, RNF38, DOCK3, MROH1, UGGT1, ANKRD24,
CCDC39, HCFC1R1, OASL, MKRN2, TAS2R4, TOP1MT, LAMC1, PCNX4, TCN2, ENOSF1, HEBP1, DAB2IP, DNAJC3, ZFAND1, MPHOSPH9, TXNDC11, AJM1, ACAD11, PKN1, SLC67A2, EZH2, SUGT1, CD99, SEC22C, RBM26,
DCAKD, SPEF2, C5, KLF4, MZT1, TONSL, NNT, AP1M2, PDPK1, SLC68A1, SPATS2L, MAGI3, RAB5B, CHCHD6, SLCO1B1, CAMTA2, RPS6KC1, VEPH1, MUSK, STAT6, QKI, NISCH, PCYOX1, MFSD6, ACAA1,
DPEP3, GLT8D1, GRHPR, PIK3C3, TMEM263, HIPK1, OGT, SLC18B1, DNAJB2, IZUMO4, MTBP, RAD21, GBE1, CPNE9, DNAJB13, TAF12, UBXN11, PTPRG, P4HB, DCAF5, SQLE, MNMIP1, IFT70A, HS2ST1, ANKDD1B,
CANX, GARIN1A, ADGRE5, ABHD3, BLTP3B, DNM1, SPIDR, ATP2B1, NRIP3, IL13RA2, IRS2, IRAK3, SMAP2, SNAP29, SEC31A, ZBTB5, PRDX2, MAGED2, GRID1, SMARCD1, KIF21A, FUCA2, ANK2, PHACTR2, CDC42BPG,
BBX, METAP2, ATPSCKMT, BDH2, SESN2, TBC1D22A, CYP27B1, DGKA, HSD17B6, FTO, CDC50A, P4HTM, ZFP90, JDP2, PIP5KL1, SEL1L, BRAF, AP1S2, SEC13, KIF24, KCTD3, SPCS2, SCML1, MALL, OSBPL9,
MPG, VAC14, TM7SF2, IFIT2, LRRC37A2, CCPG1, NRCAM, DAAM2, ATP6AP1, CRB3, PHACTR4, ZMYND10, MPZL1, RABL3, BTG1, RASSF7, BAIAP2, GRIN2C, SLC16A6, IFIT1, CLDN12, MYH10, USP33, SLC25A27, STOM,
LRRFIP1, SEMA3E, ORAI2, EEIG2, IFT22, ANTXR2, GNS, TKTL1, RCOR2, TAS1R3, AGK, DMTF1, EBAG9, ZNF185, GPAA1, PRAF2, PGM1, ABCC9, PSMD9, MYBL1, MPZL2, DIS3, SLC9A7, PPARA, LUC7L3,
CYP51A1, ATP9B, ZNF621, CHCHD7, MXD3, TRIM73, DMXL2, ARHGEF37, ZNF84, ATG13, SLC9D1, UBE2H, MYBPH, CFH, NLRP4, DESI2, KHDC4, CELSR1, CNPY4, AFDN, MISP3, TTC17, HIKESHI, PSIP1, TTL,
SMARCC1, ANKRD40, MED30, CALU, AQP6, PCYOX1L, DENND5A, MAPKAPK3, VPS29, PIGN, MAMLD1, PDCD4, RPL8, CXorf38, FBXO8, GLI2, DSG4, MAZ, RELCH, ZNF654, PIP4K2B, KMT2C, PSME3IP1, DRC9, GPSM2,
PLCD3, ETFRF1, MRPL13, TXK, ATP11B, RRM2B, SHC1, PCNX2, FAM20B, PSAT1, MAP2K2, RBM33, BMPR2, LMNB2, ERC2, RAB26, PAFAH1B1, FAM91A1, ALG12, CBX7, CDK14, NQO1, SMIM44, OGG1, TCTN1,
CA13, PRKAR2A, FBXL13, CPLX4, SSX2IP, PFN2, IFI44L, SCART1, SLC6A6, UBXN6, AHNAK2, RWDD1, CRTC1, NR1D2, GIT1, AVIL, COG5, INPP1, PRXL2B, ABHD2, CEP72, TMF1, TRIO, COXFA4L2, COPG1,
MLLT6, NCOA2, RPGRIP1L, SLC41A1, GSDMB, DCAF6, ADCY6, TMEM135, ZFTRAF1, HSPB1, ANXA1, LPGAT1, ECM1, CUL5, SEC11C, HSBP1L1, PGM3, XPR1, INPP5B, GHR, SYDE2, FKBP9, MCTP2, LDLR, IFT57,
MORC4, ARHGEF12, ADAMTSL5, RSF1, CAV2, ZNF491, RAB30, SLC35B4, TBC1D2, STRADA, SNTB1, TECPR1, GRSF1, VSIG2, CD44, DYNLT3, PARD6A, SLC3A2, IFT81, PXK, CSPP1, INPP4B, PJA2, RIC8B, SEC14L1,
AP3D1, LSM8, ZNF706, PCDHB6, RBBP9, PCDHB15, LAPTM4B, C8orf33, HSPB8, ACTN4, ITGA8, DNAJB5, MLH1, MEIS3, DNAH1, MANF, HYOU1, GALNT3, FARP2, GOLIM4, CD47, CCN3, RIMKLA, ALG1, NPTN,
CLIC4, UNK, PAWR, NMNAT2, SSH2, PICALM, PXMP2, TMEM94, GFPT1, KIF20B, ARK2C, OTULIN, GCC1, GTF2I, BHLHA15, FKBP15, COL28A1, C1orf198, YWHAG, EXOC7, MTMR4, NRP2, EMD, TTC33, DHDDS,
NADSYN1, NLGN1, BDNF, TRIM14, KAT2A, ING4, ATG9A, STK40, RABGEF1, CNN3, SYPL1, RPS6KA2, DYRK3, RABGAP1, SLC35D1, C1orf167, XPO6, ATP6V1H, HDLBP, RAB4A, PNPO, HSPA4L, RASA4B, FAM167A, RFPL2,
PBX4, OS9, ASIC1, DPP4, JCAD, NCR3LG1, TMEM237, HERC6, PLOD1, CBY1, IFT56, TFG, FBXO43, CCDC14, IFT74, GOLM2, GMPPB, CYLD, CD80, JAK2, C9orf78, C6orf89, SYNE1, PDXDC1, RASA4,
CARS2, ONECUT2, DRC7, RHPN1, PKP4, LRCH4, COPZ1, CAPZA2, DHX40, CFHR1, CPNE8, MRAS, CTXN1, MFSD12, CD163L1, IRX5, TBL2, SRPK2, NCKIPSD, ARPC4-TTLL3, LMBRD2, GRIPAP1, FIG4, NEK3, WBP2,
IFNL2, CREB3L2, SNTB2, GNA11, CDC42BPA, HSP90B1, APAF1, KCNAB1, MAP3K12, SGMS2, ZRANB2, GPER1, PIM2, SP100, ERBB2, ZBTB47, SAP30, ANKRD10, ARLN, ZFP41, SMIM30, ENO2, ZBTB20, ERI3, TMED7,
SGPP2, ZNF532, HSF1, SPCS1, SND1, NFE2L1, DMWD, NOTCH2, HERC5, TLCD4, IFITM2, GABARAP, MTR, MSTO1, PLAT, CHRAC1, PLPP5, LRRC34, MSI2, ZFAND2B, WDR19, PARP8, PCBP4, MSRB3, GPR176,
ICE1, PGRMC2, TUBGCP6, TMBIM4, ABCB1, UBE4B, ACAP2, AIG1, YWHAZ, GAS2L3, CBX5, ATF3, ZCCHC2, CHAC1, SACK1H, RRBP1, LUC7L2, ODF2, KDM3A, DALRD3, DMRTA1, SMPD1, SLC4A4, PAPPA2, ANKRD42,
MYCBP2, SHISA4, RNASET2, ARMCX3, WDR97, KLF12, DIPK1A, PDE7A, GAMT, ACACA, POLR2A, RNFT2, HDAC6, AGTPBP1, B3GALNT2, SAV1, CARD8, TSPAN13, DNAJC12, FBXO10, LMAN1, ZDHHC9, DMPK, GLIPR1L2, FAM171B,
CDKN2D, EIF2AK3, USP13, CTHRC1, NOL3, ADCY7, PRKCZ, STX11, UBE2A, S100A2, KCNH1, UBP1, ERC1, NIPBL, KIAA1143, SYNGAP1, SLC7A6OS, ANKRD28, IMPA1, ALDH3A2, LMBR1, NEK2, LRRC27, CTDSP2, MOV10,
PODXL, NIBAN1, STMP1, KITLG, PROS1, PCYT1A, ERMAP, BLTP2, TRIQK, ZMYND11, LOC102724560, TMEM184B, ATP2C1, COMMD6, CTDSPL, RAB15, LMNA, ARHGAP42, IP6K1, PARP3, RAB2A, MARCHF6, WASHC5, KCNH4, AFMID,
EGLN1, GOLGA3, RAB11FIP5, MAP3K7, UBQLN1, FSD1L, PITX2, MINDY2, FBXO36, PHF19, CALCOCO2, AP3S1, MICAL3, OSR2, SLC25A23, CASZ1, CYSRT1, TATDN1, SLC66A2, TMEM184C, ATOH8, CRIP2, PCDHB14, GALNT15, DHCR24,
TMEM100, SPATS2, PLEKHG4, KLHDC8B, COMMD3-BMI1, AGAP3, GALNS, PIGM, TMEM43, KPNA6, STMN1, TRIM37, TWSG1, EML2, KIF26B, ARIH2, PARVA, ULBP1, PPP2R5A, SELENOP, PRDX5, DNAJC21, SRD5A1, PHKA1, HDIP1,
KANK2, GPX1, CDK5RAP3, CNIH4, ARF5, RASSF2, CAV1, CSPG4, ABHD14A, CLN5, PLEKHM3, MIB2, ARF4, MGAT5B, HSF2, ARL3, COQ8B, LZTFL1, BKGD, CALR, OAS2, SLC31A1, LMO7, MEGF9, FOXJ3,
DNAJC6, MAP2K6, ATP2A2, MTMR12, MON2, GSTM1, SEC61A1, APOBEC3B, CBX8, VKORC1L1, HSPG2, MTPN, PNISR, KEAP1, TMEM243, PDIA3, ZFYVE9, CDK4, KLF2, TMEM65, TMX3, CHST4, SRXN1, FAM13A, PCYT2,
REPS1, KDSR, VPS4A, MYO18A, ANKFY1, ZCRB1, BTG4, PYROXD1, AKR1A1, UTRN, IFI44, OXSR1, LPIN2, BCL2L13, TMED10, KMT2E, YIPF6, GAPDH, XBP1, PPME1, RBMS3, CYB5R3, BTBD10, ATP8B2, TEC,
CC2D1B, UCHL1, MORF4L2, LSM14A, UCP2, TAF2, DIAPH3, LONP2, SUN2, EFHC1, OSBPL10, ATF6, LIPH, SHOC2, SLC25A40, SMAP1, ACSM3, PHLDA3, CACYBP, AIM2, FASTK, RAB3IP, ARGLU1, LMCD1, NRBP2,
IQCE, GLCCI1, SORL1, MAPKAPK2, ALKBH5, EMC2, SPOPL, LCN12, RAPGEF1, INTU, EPS8L2, B9D1, RIPK2, CISD2, CFAP44, RAPGEFL1, IFT80, TATDN2, PTPRA, CTIF, PIP4P2, ETV5, KDM4B, RIMS2, DIPK2A,
NR4A1

Down-regulated or lower (227):
FAM110C, ADAM9, PTPRE, DKC1, CAPN2, IL4R, RNF182, UPP1, MYO1E, CXCL2, C8orf48, PADI3, RPS6KA5, ACIN1, ZNF135, EPHB2, IRS1, EIF3C, IFFO2, HOXA3, HNRNPA2B1, EFEMP1, GCH1, PPP3CA, CPM,
CEMIP2, ACTG1, NOLC1, MCL1, CLDN1, SDC1, BCHE, SLC7A1, TYSND1, TIMM44, PSME1, MAT2A, ST6GAL1, DDX56, UPK3A, PURB, HMGB1, FKBP3, EPAS1, PARP2, SMYD5, XRCC5, LAMB1, POLR1G, LRP10,
EPG5, TPM1, HINT3, LIF, SPNS2, ILF3, MED4, NAA30, FOXA1, UAP1, CDK8, RNF43, LTBP3, BCAR3, PLEKHG4B, DNMT1, PIK3R5, RBM23, PPRC1, EIF3B, COL4A2, ADCY1, PCNA, LOXL2, EPHA2,
CSTF1, NOC2L, ABCF1, SEC23A, NSD2, F2RL1, PRIMA1, TAX1BP3, RPL9, MYO1D, MYEOV, KBTBD11, MDC1, TUBB2A, LOC102724428, ACOD1, ARHGEF28, TPBG, CDCP1, TUBA1A, DOCK4, AREG, RFLNB, PFAS, MAPKAP1,
WDR1, SMAD3, LAMB3, CCT6A, C1orf116, KIFC3, PHLDA1, FZR1, IL1RAP, EIF6, IL10RA, PRG2, EFHD2, SBNO2, CDH15, SPRED3, FAM171A1, MRPL3, CGN, TP53I11, CELF2, RRP1B, SERPINE2, B3GNT5, WDR46,
CXCL8, TNS3, TRIB2, KL, RAB5IF, SLC25A37, MACROH2A1, S100A11, TPX2, SMIM24, TOP1, ETS1, NDUFV3, BLOC1S4, TAPBP, DSC3, LAMC2, CLN8, CTSL, IPO4, TGM2, CCT4, TMEM98, TMEM119, HRNR,
MMP14, PCBP1, TNNC1, RIOK1, SFXN4, FLNB, PTPRU, SCN2B, DSE, GRB7, SMOX, KLF6, UMODL1, DPYSL3, ICAM1, ACO1, GFPT2, ZNF704, FEN1, HNRNPF, MRFAP1L1, SEC14L3, U2AF1, VARS1, HMGA1,
DARS2, DMRT3, SGPL1, FEZ2, SLC38A1, EPCAM, C6orf141, GLO1, IL31RA, LAMA4, RSPO3, COL13A1, CLMP, AURKB, KRT8, AHCY, AMOTL2, HMGB3, IL6R, NT5E, NUP62, VRK2, RPL7L1, MMD, NUAK2,
P2RX5, NPC1, IGFBP4, MFAP2, DIRAS2, DPP9, BACE2, ASPNAT, MPHOSPH8, MYOF, BZW1, IER3, NFE2L3, KRT18, NFKBIA, SOD2, EGFR, SHE, MAL2, AKAP12, SYT3, CTSA, SNX18, FANCA, FMNL3,
HPCAL1, RBM14-RBM4

Gene list: GSE217452 3 V 1 DOCETAXEL HUMAN
Study: GSE217452
